Set: CB-87-RB49_0.01uM
Species: Homo sapiens
Database: Harmonizome dataset NIBR DRUG-seq U2OS MoA Box Gene Expression Profiles
Description: Dose=0.01uM, MK-0429, Integrin alpha-V/beta-3 antagonist, Integrin alpha-V/beta-5 antagonist targeting ITGAV, ITGB3, ITGB5 (Novartis, 9853559)
Link: https://pubchem.ncbi.nlm.nih.gov/compound/9853559
Set type: drug perturbation
Association: gene-drug perturbation associations by differential expression of gene following drug perturbation
Measurement: gene expression by RNA-seq

Increased expression (4):
- GNG5 (G protein subunit gamma 5)
- ALDH7A1 (aldehyde dehydrogenase 7 family member A1)
- VIM (vimentin)
- COX4I1 (cytochrome c oxidase subunit 4I1)

Decreased expression (6):
ZC3H7B, VMA22, HEXD, CRMP1, PLEKHA8, B3GALT6
